# CPC003 HCC515 24H-securinine-10.0

Organism: Homo sapiens
Source: Enrichr library LINCS L1000 Chem Pert
Set type: genes differentially expressed after treatment with a drug or compound
Resource: https://clue.io/

Up-regulated or higher (41):
- AAGAB (alpha and gamma adaptin binding protein)
- ABCA1 (ATP binding cassette subfamily A member 1)
- ABHD6 (abhydrolase domain containing 6, acylglycerol lipase)
- ABR (ABR activator of RhoGEF and GTPase)
- ALDOB (aldolase, fructose-bisphosphate B)
- APOOL (apolipoprotein O like)
- ARHGAP19 (Rho GTPase activating protein 19)
- ARHGAP22 (Rho GTPase activating protein 22)
- ASGR2 (asialoglycoprotein receptor 2)
- ASPN (asporin)
- ATP8A1 (ATPase phospholipid transporting 8A1)
- ATP8A2 (ATPase phospholipid transporting 8A2)
- BRCA2 (BRCA2 DNA repair associated)
- BTF3P11 (basic transcription factor 3 pseudogene 11)
- CBLB (Cbl proto-oncogene B)
- CD40 (CD40 molecule)
- CDHR1 (cadherin related family member 1)
- CGGBP1 (CGG triplet repeat binding protein 1)
- CLCNKB (chloride voltage-gated channel Kb)
- CLEC7A (C-type lectin domain containing 7A)
- DBH (dopamine beta-hydroxylase)
- DTL (denticleless E3 ubiquitin protein ligase adapter)
- EIF5A (eukaryotic translation initiation factor 5A)
- ERAP1 (endoplasmic reticulum aminopeptidase 1)
- ERGIC3 (ERGIC and golgi 3)
- ERLIN1 (ER lipid raft associated 1)
- ESR1 (estrogen receptor 1)
- FGF14 (fibroblast growth factor 14)
- GRN (granulin precursor)
- HGD (homogentisate 1,2-dioxygenase)
- NPR1 (natriuretic peptide receptor 1)
- OLFML2B (olfactomedin like 2B)
- POLD4 (DNA polymerase delta 4, accessory subunit)
- PTK2B (protein tyrosine kinase 2 beta)
- RPAP1 (RNA polymerase II associated protein 1)
- SMC1A (structural maintenance of chromosomes 1A)
- SOX11 (SRY-box transcription factor 11)
- SYNGR3 (synaptogyrin 3)
- TBC1D1 (TBC1 domain family member 1)
- TMEM258 (transmembrane protein 258)
- TRPM3 (transient receptor potential cation channel subfamily M member 3)

Down-regulated or lower (43):
ALDH9A1, HLA-DRA, FAM53B, ADAMTS2, CCNH, RETREG2, HTR3A, ALDOA, PPP1CA, BCLAF1, CLINT1, ETHE1, CASP6, CDKN2A, GAPDH, CLEC1B, PHKB, SMYD3, HAVCR1, GNRHR, ENPP1, HFE, ATF7IP, CASP10, ATP8B2,
COPZ1, APBB2, FLJ11292, CDS2, ADAR, HNRNPL, HSPG2, GYG2, ANKRD36BP2, CDC14B, DYNLT3, ALX3, ADD3, NRIP1, NPAS2, CACNB1, APMAP, APOE
